Organism: Homo sapiens
Source: Enrichr library LINCS L1000 Chem Pert
Set type: genes differentially expressed after treatment with a drug or compound
Resource: https://clue.io/

Up-regulated or higher (24):
- SCCPDH (saccharopine dehydrogenase (putative))
- PIR (pirin)
- IFI44L (interferon induced protein 44 like)
- TRIP6 (thyroid hormone receptor interactor 6)
- NME4 (NME/NM23 nucleoside diphosphate kinase 4)
- UCHL1 (ubiquitin C-terminal hydrolase L1)
- CHIC2 (cysteine rich hydrophobic domain 2)
- TBL1X (transducin beta like 1 X-linked)
- TESC (tescalcin)
- S100P (S100 calcium binding protein P)
- IGFBP5 (insulin like growth factor binding protein 5)
- FOLR1 (folate receptor alpha)
- ATP5MC2 (ATP synthase membrane subunit c locus 2)
- CRISP3 (cysteine rich secretory protein 3)
- BEX3 (brain expressed X-linked 3)
- MARCKSL1 (MARCKS like 1)
- GDPD5 (glycerophosphodiester phosphodiesterase domain containing 5)
- ISOC1 (isochorismatase domain containing 1)
- CPS1 (carbamoyl-phosphate synthase 1)
- CSRP1 (cysteine and glycine rich protein 1)
- RGS1 (regulator of G protein signaling 1)
- CYBA (cytochrome b-245 alpha chain)
- SLC24A3 (solute carrier family 24 member 3)
- MAP2K5 (mitogen-activated protein kinase kinase 5)

Down-regulated or lower (36):
- CTSH (cathepsin H)
- ZNF395 (zinc finger protein 395)
- SMCO4 (single-pass membrane protein with coiled-coil domains 4)
- VDAC1 (voltage dependent anion channel 1)
- SELENOP (selenoprotein P)
- KRT23 (keratin 23)
- SHB (SH2 domain containing adaptor protein B)
- STAP2 (signal transducing adaptor family member 2)
- EGR3 (early growth response 3)
- PPL (periplakin)
- CCND1 (cyclin D1)
- GULP1 (GULP PTB domain containing engulfment adaptor 1)
- PDZK1 (PDZ domain containing 1)
- CPE (carboxypeptidase E)
- HTRA1 (HtrA serine peptidase 1)
- SLC20A1 (solute carrier family 20 member 1)
- AREG (amphiregulin)
- HMGCS1 (3-hydroxy-3-methylglutaryl-CoA synthase 1)
- SERPINA1 (serpin family A member 1)
- TIMP3 (TIMP metallopeptidase inhibitor 3)
- EPAS1 (endothelial PAS domain protein 1)
- NRP1 (neuropilin 1)
- SLIT2 (slit guidance ligand 2)
- MMP9 (matrix metallopeptidase 9)
- GJA1 (gap junction protein alpha 1)
- SERPINE2 (serpin family E member 2)
- FN1 (fibronectin 1)
- IGFBP3 (insulin like growth factor binding protein 3)
- KCTD12 (potassium channel tetramerization domain containing 12)
- DNAJB1 (DnaJ heat shock protein family (Hsp40) member B1)
- WDR7 (WD repeat domain 7)
- KRT6B (keratin 6B)
- AMIGO2 (adhesion molecule with Ig like domain 2)
- FGFBP1 (fibroblast growth factor binding protein 1)
- FABP5 (fatty acid binding protein 5)
- THY1 (Thy-1 cell surface antigen)

Gene list: LJP009 A375 24H-GDC-0879-0.12
